Organism: Homo sapiens
Source: Harmonizome dataset Carcinogenome Chemical Perturbation Carcinogenicity Signatures
Set type: small molecule perturbation
Association: gene-small molecule perturbation associations by differential expression of gene following small molecule perturbation
Measurement: gene expression by L1000 assay

Increased expression (18):
ADGRE5, TSEN2, AGR2, WDR7, CNRIP1, AXIN1, DDX10, FCER1G, DENND2D, NKAPD1, TXNL1, ALG6, RWDD2B, TERF2, DBNDD2, CCNA1, ZBTB35, SRFBP1

Decreased expression (33):
GDF15, PLK1, NUP85, HMG20B, CDKN1B, NSDHL, TMEM94, LLGL2, SAP30BP, KCTD2, MRPS7, MRPL58, ACAA1, CANT1, SLC38A12, WBP2, BPHL, CASKIN2, PLP2, RAI14, CLPX, ACOX1, PRKAB2, NAT9, ECHDC3,
FNDC4, GNRH1, MSMO1, SUMO4, JPT1, MFSD12, GPRC5C, MMP17

Gene set: CRCGN016_MCF10A.WT.HP_24H:A15
2,2',4,4',5,5'-hexachloro-1,1'-biphenyl 10.95 um perturbation at 24 h in MCF10A.WT.HP (Carcinogenome)
